# PF-00875133-00-5967

Organism: Homo sapiens
Source: Harmonizome dataset CMAP Signatures of Differentially Expressed Genes for Small Molecules
Set type: small molecule perturbation
Association: gene-small molecule associations by differential expression of gene following small molecule perturbation
Measurement: gene expression by microarray

Increased expression (99):
- ABCB6 (ATP binding cassette subfamily B member 6 (LAN blood group))
- ABCC3 (ATP binding cassette subfamily C member 3)
- ACKR5 (atypical chemokine receptor 5)
- ALDH1L1 (aldehyde dehydrogenase 1 family member L1)
- ARHGAP26 (Rho GTPase activating protein 26)
- ARHGAP4 (Rho GTPase activating protein 4)
- ARPIN (actin related protein 2/3 complex inhibitor)
- BCL2 (BCL2 apoptosis regulator)
- BEGAIN (brain enriched guanylate kinase associated)
- CBL (Cbl proto-oncogene)
- CCNP (cyclin P)
- CD58 (CD58 molecule)
- CD8A (CD8 subunit alpha)
- CDC42EP3 (CDC42 effector protein 3)
- CHRNB3 (cholinergic receptor nicotinic beta 3 subunit)
- CLCN1 (chloride voltage-gated channel 1)
- CNKSR2 (connector enhancer of kinase suppressor of Ras 2)
- CNTFR (ciliary neurotrophic factor receptor)
- COBLL1 (cordon-bleu WH2 repeat protein like 1)
- COL7A1 (collagen type VII alpha 1 chain)
- CYLD (CYLD lysine 63 deubiquitinase)
- DAPK2 (death associated protein kinase 2)
- DENND5B (DENN domain containing 5B)
- DMTN (dematin actin binding protein)
- DNMT3A (DNA methyltransferase 3 alpha)
- DNPH1 (2'-deoxynucleoside 5'-phosphate N-hydrolase 1)
- DUSP4 (dual specificity phosphatase 4)
- DUSP6 (dual specificity phosphatase 6)
- EGR1 (early growth response 1)
- ERG28 (ergosterol biosynthesis 28 homolog)
- ETV5 (ETS variant transcription factor 5)
- F2RL1 (F2R like trypsin receptor 1)
- FCER1A (Fc epsilon receptor Ia)
- FGF5 (fibroblast growth factor 5)
- FLJ11292
- FPR1 (formyl peptide receptor 1)
- GABRA2 (gamma-aminobutyric acid type A receptor subunit alpha2)
- GAL (galanin and GMAP prepropeptide)
- GMPR (guanosine monophosphate reductase)
- GPC1 (glypican 1)
- GPSM3 (G protein signaling modulator 3)
- GRK2 (G protein-coupled receptor kinase 2)
- GSK3A (glycogen synthase kinase 3 alpha)
- HABP4 (hyaluronan binding protein 4)
- HAND1 (heart and neural crest derivatives expressed 1)
- HIPK2 (homeodomain interacting protein kinase 2)
- HOXC8 (homeobox C8)
- HPGD (15-hydroxyprostaglandin dehydrogenase)
- HSD17B14 (hydroxysteroid 17-beta dehydrogenase 14)
- IKZF1 (IKAROS family zinc finger 1)
- ING1 (inhibitor of growth family member 1)
- IRF2BP1 (interferon regulatory factor 2 binding protein 1)
- ITGA2B (integrin subunit alpha 2b)
- KCNE1 (potassium voltage-gated channel subfamily E regulatory subunit 1)
- KCNJ9 (potassium inwardly rectifying channel subfamily J member 9)
- KCNMA1 (potassium calcium-activated channel subfamily M alpha 1)
- LARP6 (La ribonucleoprotein 6, translational regulator)
- LIF (LIF interleukin 6 family cytokine)
- MAFF (MAF bZIP transcription factor F)
- MAP2K7 (mitogen-activated protein kinase kinase 7)
- MAPK7 (mitogen-activated protein kinase 7)
- MAPK8 (mitogen-activated protein kinase 8)
- MARCKS (myristoylated alanine rich protein kinase C substrate)
- MLLT10 (MLLT10 histone lysine methyltransferase DOT1L cofactor)
- MNMIP1 (manchette microtubule inner protein 1)
- MORC1 (MORC family CW-type zinc finger 1)
- MUC5AC (mucin 5AC, oligomeric mucus/gel-forming)
- MYL4 (myosin light chain 4)
- MYO15A (myosin XVA)
- MYOZ3 (myozenin 3)
- NR2E3 (nuclear receptor subfamily 2 group E member 3)
- PCNX1 (pecanex 1)
- PDLIM4 (PDZ and LIM domain 4)
- PHLDA1 (pleckstrin homology like domain family A member 1)
- PLAGL1 (PLAG1 like zinc finger 1)
- PLK3 (polo like kinase 3)
- PMCHL1 (pro-melanin concentrating hormone like 1 (pseudogene))
- RASGRF1 (Ras protein specific guanine nucleotide releasing factor 1)
- RGS5 (regulator of G protein signaling 5)
- RPL35A (ribosomal protein L35a)
- RRP1B (ribosomal RNA processing 1B)
- SAMD9 (sterile alpha motif domain containing 9)
- SEMA6A (semaphorin 6A)
- SFRP4 (secreted frizzled related protein 4)
- SLC38A4 (solute carrier family 38 member 4)
- SPDEF (SAM pointed domain containing ETS transcription factor)
- SPRY4 (sprouty RTK signaling antagonist 4)
- SRSF7 (serine and arginine rich splicing factor 7)
- STEAP4 (STEAP4 metalloreductase)
- TAF1 (TATA-box binding protein associated factor 1)
- TCN1 (transcobalamin 1)
- TCTN2 (tectonic family member 2)
- TNFSF10 (TNF superfamily member 10)
- TRDMT1 (tRNA aspartic acid methyltransferase 1)
- TRIM36 (tripartite motif containing 36)
- WDR62 (WD repeat domain 62)
- YY1 (YY1 transcription factor)
- ZBTB18 (zinc finger and BTB domain containing 18)
- ZC4H2 (zinc finger C4H2-type containing)

Decreased expression (95):
- ALPK1 (alpha kinase 1)
- NPY6RP (neuropeptide Y receptor Y6, pseudogene)
- CFAP45 (cilia and flagella associated protein 45)
- ARID5A (AT-rich interaction domain 5A)
- GCNT3 (glucosaminyl (N-acetyl) transferase 3, mucin type)
- MORN1 (MORN repeat containing 1)
- CYP1A1 (cytochrome P450 family 1 subfamily A member 1)
- CCP110 (centriolar coiled-coil protein 110)
- SAYSD1 (SAYSVFN motif domain containing 1)
- MAFB (MAF bZIP transcription factor B)
- CAMK4 (calcium/calmodulin dependent protein kinase IV)
- IFI6 (interferon alpha inducible protein 6)
- DOK1 (docking protein 1)
- RCN1 (reticulocalbin 1)
- CTRL (chymotrypsin like)
- ZFP69B (ZFP69 zinc finger protein B)
- SLC8B1 (solute carrier family 8 member B1)
- KLHL28 (kelch like family member 28)
- AURKB (aurora kinase B)
- C5AR2 (complement C5a receptor 2)
- PRR4 (proline rich 4)
- GPR19 (G protein-coupled receptor 19)
- ZNF227 (zinc finger protein 227)
- BTF3P11 (basic transcription factor 3 pseudogene 11)
- ADGRB2 (adhesion G protein-coupled receptor B2)
- ERCC2 (ERCC excision repair 2, TFIIH core complex helicase subunit)
- CRMP1 (collapsin response mediator protein 1)
- ZNF16 (zinc finger protein 16)
- PLA2G2A (phospholipase A2 group IIA)
- MRPS18C (mitochondrial ribosomal protein S18C)
- NFKBIL1 (NFKB inhibitor like 1)
- USP19 (ubiquitin specific peptidase 19)
- FAM30A (family with sequence similarity 30 member A)
- CNR2 (cannabinoid receptor 2)
- KCNK5 (potassium two pore domain channel subfamily K member 5)
- MBTD1 (mbt domain containing 1)
- SYCP2 (synaptonemal complex protein 2)
- TMEM242 (transmembrane protein 242)
- ZNF551 (zinc finger protein 551)
- CRYBB2P1 (crystallin beta B2 pseudogene 1)
- TCHH (trichohyalin)
- GUSBP3 (GUSB pseudogene 3)
- PLA2G4C (phospholipase A2 group IVC)
- IRF2 (interferon regulatory factor 2)
- DNAAF11 (dynein axonemal assembly factor 11)
- OPLAH (5-oxoprolinase, ATP-hydrolysing)
- ASPSCR1 (ASPSCR1 tether for SLC2A4, UBX domain containing)
- EFNA3 (ephrin A3)
- NUPR1 (nuclear protein 1, transcriptional regulator)
- WNT16 (Wnt family member 16)
- ZNF358 (zinc finger protein 358)
- CRIP1 (cysteine rich protein 1)
- GPR143 (G protein-coupled receptor 143)
- C8orf44 (chromosome 8 putative open reading frame 44)
- SLC41A3 (solute carrier family 41 member 3)
- SLC30A3 (solute carrier family 30 member 3)
- NDRG4 (NDRG family member 4)
- KDM8 (lysine demethylase 8 (putative))
- NPIPB3 (nuclear pore complex interacting protein family member B3)
- CABYR (calcium binding tyrosine phosphorylation regulated)
- SCARA3 (scavenger receptor class A member 3)
- TESK1 (testis associated actin remodelling kinase 1)
- FADS2 (fatty acid desaturase 2)
- CNIH3 (cornichon family AMPA receptor auxiliary protein 3)
- NOCT (nocturnin)
- HDAC5 (histone deacetylase 5)
- WDR25 (WD repeat domain 25)
- PADI1 (peptidyl arginine deiminase 1)
- OSMR (oncostatin M receptor)
- HOXC4 (homeobox C4)
- FAM131A (family with sequence similarity 131 member A)
- DNAJC17 (DnaJ heat shock protein family (Hsp40) member C17)
- ZNF37BP (zinc finger protein 37B, pseudogene)
- SSTR5 (somatostatin receptor 5)
- H2AC13 (H2A clustered histone 13)
- ICAM4 (intercellular adhesion molecule 4 (Landsteiner-Wiener blood group))
- CHST8 (carbohydrate sulfotransferase 8)
- STX5 (syntaxin 5)
- ADPRM (ADP-ribose/CDP-alcohol diphosphatase, manganese dependent)
- PLSCR2 (phospholipid scramblase 2)
- LZTS3 (leucine zipper tumor suppressor family member 3)
- AMH (anti-Mullerian hormone)
- IFT54 (intraflagellar transport 54)
- LRRC8E (leucine rich repeat containing 8 VRAC subunit E)
- SCNN1B (sodium channel epithelial 1 subunit beta)
- TAB1 (TGF-beta activated kinase 1 (MAP3K7) binding protein 1)
- CA5BP1 (carbonic anhydrase 5B pseudogene 1)
- BMP4 (bone morphogenetic protein 4)
- CYP17A1 (cytochrome P450 family 17 subfamily A member 1)
- MPP3 (MAGUK p55 scaffold protein 3)
- SLC4A3 (solute carrier family 4 member 3)
- HOXB2 (homeobox B2)
- KMT5A (lysine methyltransferase 5A)
- TBC1D2 (TBC1 domain family member 2)
- NECTIN3 (nectin cell adhesion molecule 3)
